Organism: Homo sapiens
Source: Enrichr library RNAseq Automatic GEO Signatures Human
Set type: genes differentially expressed between conditions of a GEO RNA-seq study

Up-regulated or higher (250):
A1BG ACOT7 ACOXL ACVR1 ACVR1B ACY3 ADAMTS17 ADARB1 ADRB1 AFAP1L2 AGAP3 AGO2 ANKRD35 ANXA5 ANXA9 APOC4-APOC2 APOL4 ARHGAP10 ARHGEF40 ASPH ATP1B1 BANK1 BCAS4 BCAT1 BCO2
BGLAP BMP2K BMP8B CABLES1 CAMK1 CAMK4 CAMP CAPG CARD19 CASK CCDC141 CCDC74A CCR1 CCR5 CCR6 CD52 CD59 CD9 CDCP1 CDHR1 CDKN2A CENPF CEP15 CKLF CLNK
CLU COL9A2 COTL1 COX6A2 COXFA4L3 CRYBG2 CSF1 CTD-2207L17.1 CTSA CYSTM1 DAPK2 DENND6B DLL1 DOCK5 DOK3 DPF3 DRAXIN ECI2 EEIG1 EGR3 ENO2 ENTPD1 EPHA1 EPS8L2 EXOSC6
FAR2 FGD4 FLNB FOLR2 FSD1L FUCA1 GAB2 GAPDHS GPR34 GPR82 GPSM2 HACD1 HNRNPLL HOXA10 HOXA7 HOXA9 HPGD HS6ST2 ID3 IFI27 IFI44 IFI44L IFIT1 IGFBP2 IGFBP6
IGHA1 IGHV1-17 IGHV1OR15-1 IL18 IL9R INPP4B ISM1 ITGA1 ITGAD JAKMIP1 KATNAL1 KCNH1 KCNJ11 KIR2DL4 KLHL23 KLHL6 KLRC2 KLRF2 KRT81 KSR1 LAPTM4B LDLRAD4 LGALS1 LIF LILRP2
LINC02694 LRRC75B LTC4S MAML3 MAPK12 MCF2L MDFIC MGAT5 MGLL MICAL3 MICOS10-NBL1 MPZL1 MREG MS4A1 MSI2 MX1 MYO1E MYO5B MZB1 NCAM1 NCF1 NCR2 NDFIP2 NOD2 NUDT16L2P
OASL OXNAD1 P2RX1 PABPC4 PAQR6 PARD3 PARP3 PATJ PAWR PAX8 PCNX2 PDE4DIP PERP PHLPP1 PIK3R6 PLP2 PLPP1 POGLUT2 PPFIBP1 PRELID2 PRUNE2 PTGFRN PTGS2 PYGM QPCT
RAB32 RAB3GAP1 RAPGEF5 RASGRP3 RASSF8 RCAN3 RETREG1 RFX2 RGS16 RIMS3 RNF130 RNF32 RP11-294C11.4 RP11-402P6.9 RP11-91K8.4 RSAD2 RUNX2 RXRA SCX SEL1L3 SEPTIN8 SERHL2 SESTD1 SGCB SHISAL1
SIGLEC17P SLAMF8 SLC12A8 SLC16A14 SLC27A2 SLC44A1 SLC4A3 SLC5A2 SLC8A3 SMIM24 SNRNP25 SNTB2 SOAT2 SPATS2L SPINK2 SPINT2 SPRY1 SPRY2 SPSB1 SPTSSB SRGAP3 STAP1 STARD9 STRBP STX3
STYK1 SUSD3 TANC1 TBC1D1 TBC1D2B TESC TIAM1 TLE3 TMEM14A TMEM14B TMEM14C TMEM200A TNFRSF10A TNFRSF18 TNFSF10 TSPAN5 TSPO TTN UBASH3A USP18 WASH6P WIPF3 YBX3 YWHAEP7 ZNRF1

Down-regulated or lower (250):
ABHD17A ABI3 ACKR3 ADAM10 ADD3 ADGRG1 ADGRG5 ADRB2 AGTPBP1 AKR1C3 AKR1C7P AL078584.1 AL109923.1 ARHGAP25 ARHGEF3 ARL15 ARVCF ASCL2 ATXN7L1 BOK BORCS6 BTG1P1 BTG2 C19orf12 C1orf174
C1orf21 CACNA2D4 CAPN5 CCDC117 CD226 CD244 CD3D CD3G CD6 CD8A CEP78 CH507-9B2.5 CIMAP2 CMKLR1 CMTR2 COL6A2 CRY1 CTB-133G6.1 CTD-2207O23.3 CX3CR1 CXCR1 CXCR2 CYBRD1 CYTH1 DAB2
DENND1C DENND6A DGKK DKK2 DPEP2 DRC2 DTHD1 EIF4A2P1 ELMO1 ENC1 ENPP4 ERBB2 ERFE ERN1 ERRFI1 F2R FAM8A1 FCGR2C FCGR3A FCGR3B FCMR FCRL3 FCRL6 FGFBP2 FHL3
GALC GIMAP1 GIMAP5 GIMAP6 GIMAP8 GK5 GNAL GNG2 GNS GPR25 GRAP2 GSAP GTF3C1 GUCY1A1 GUCY1B1 GZMM HAVCR1 HAVCR2 HBA1 HDAC4 HEY2 HSPA7 IGLV2-14 IL12RB1 IL18BP
IL24 IQSEC1 ITGAL ITGB2 ITPRIP KCNE5 KCTD10 KIF19 KIR2DL1 KIR2DP1 KLF3 KLF7 KLRG1 KRT2 KRT72 KRT73 LAIR1 LAIR2 LAX1 LBH LGALS9B LGR6 LIM2 LIMD2 LINGO2
LITAF LPAR5 LPCAT1 LRRC43 LRRC8A MAPK7 MARCKSL1 MEF2C MLC1 MLLT11 MMP23A MMP23B MORC3 MSX2P1 MTERF2 MTMR12 MTSS1 MVD MYBL1 MYLIP MYO1F NCR1 NEIL1 NFATC2 NPC1
NPIPB11 NUAK2 OSBPL5 P2RY11 P2RY8 PAFAH2 PAM PATL2 PCDH1 PELI2 PHLDB2 PIGV PIK3R5 PLAC8 PLEK PLEKHA1 PLEKHG3 PMAIP1 PODN POFUT4 PPM1L PPT2 PRF1 PRKCB PRR29
PRR5L PRSS23 PRSS57 PTCH1 PTGDR PTGDS PTGER4 PTPRR RAB29 RAMP1 RAP1GAP2 RASA3 RASGRP2 RASSF4 RETREG3 RHBDF2 RHOBTB3 RIPOR2 RMDN3 S1PR1 S1PR5 SGSH SH3BP5 SIGLEC9 SLAMF6
SLC16A6 SLC1A7 SLC25A4 SLC38A12 SLC44A2 SLCO4C1 SPHK1 SPN SPON2 ST3GAL4 ST6GAL1 STK25P1 STK26 STK38 SYNE1 SYTL2 TAGAP TBC1D31 TBX21 TBXAS1 TGFBR3 THEMIS2 THTPA TKTL1 TLR1
TMCC3 TMEM181 TMEM63A TMEM71 TNFRSF1A TNFRSF25 TPST2 TRAM2 TSPOAP1 TTC16 TTC38 TUBB4A UCP2 UNC119 USP28 VCL VIPR2 VIT WDR45 WSB1 XKR8 ZBTB16 ZEB2 ZNF786 ZNF80

Gene list: Programming Decidual Innate Lymphoid GSE129555 1
Study: GSE129555
